Experiment: JUNB KO MEL888 HUMAN GSE98867 RNASEQ DOWN
Species: Homo sapiens
Database: ChEA3 benchmark signatures
Content: genes that go down after a single transcription factor is knocked out, knocked down or overexpressed (GEO study)

Genes (518):
CTSL, SHTN1, DHFR, PDIA6, UBE2D3, GPAT4, GPNMB, TM9SF3, IGSF3, NOLC1, TMEM123, PFN1, ZFP91, YWHAB, ECM1, CIT, AP2M1, HSP90B1, HSPE1, MCF2L, VDAC1, ZNF207, NCS1, YWHAQ, ARF4,
ASAH1, EIF4EBP2, OAS2, NCOA4, CYCS, NOTCH2, HDLBP, HMG20B, MITF, TMED7, HSPA8, PLK1, FNTB, RNASE1, UBE2S, SSR3, HNRNPC, CEP55, ECT2, FAM91A1, KDELR2, CBX3, PEA15, ANXA5, TRAM1,
SQSTM1, ASPM, PPFIA1, MACF1, SORT1, DVL3, MAP4K3, DYNLL1, HELZ, MT-ND5, PPP1CB, MYO1B, ARPC2, CFAP97, MAPK1, TPX2, ANKRD28, CADM1, NQO1, TAB3, PBRM1, HSPA5, HNRNPDL, ARHGDIA, H2AZ1,
HNRNPAB, TGOLN2, AKIRIN1, TDRD3, HEXB, ARHGAP5, RPN1, PPIA, LIMS1, LRRC58, GNS, HSPA4, PPM1G, HSPD1, LARP4, CNBP, ARL6IP1, RNASE12, MYOF, EIF4A2, PRKD3, PLEKHB2, MMP14, ZWINT, PAG1,
STARD7, FMN1, ANLN, SNX25, CAPRIN1, FLNA, LMNA, ACTR2, NOMO2, GNPTAB, ELOA, GFPT1, TOP1, DDX5, SYTL2, HSPA9, AHNAK, DHX9, POFUT1, MRPS33, CD59, SURF4, DAB2, RAD21, RAI14,
SSH1, GAPDH, KIF3B, ALDOA, DOCK4, MELTF, HSP90AA1, FAM13B, XPO1, RRM2, HIGD1A, HNRNPR, STXBP1, BAMBI, PTPN11, PLXNA1, ZNF106, MYO10, ANXA2, YWHAE, PDIA3, ANKRD52, NEMP1, RTF2, TFRC,
SSRP1, DDX3X, UTP20, DNAJC10, FBXO32, HSP90AB1, RB1, SERINC5, MYO9B, ENO2, STAT1, PLPPR3, CLTC, MDM2, SRSF1, CHD4, UBC, IQCE, FAT1, CLIP1, EEIG1, DST, STMN1, HNRNPA2B1, HSD17B12,
HOOK2, TBC1D16, CDC42EP3, CUL4A, MTPN, TNFAIP3, TMBIM6, EPS8, MLEC, PALM2AKAP2, LIMA1, PLS3, PRUNE2, HNRNPH1, ASAP1, STX3, TRIM33, PLEKHM2, EIF6, MATR3, LRRC59, SCARB2, SPAG5, PSMC2, CYB5R3,
AFF4, GOLIM4, FTH1, CFL1, MME, CCT6A, ABL2, ETS1, P4HB, ITPRID2, LGALS3BP, LIMK1, QPCT, STK17B, CREM, YBX1, MORF4L1, TNPO1, APLP2, BUB1, TEAD1, HEXIM1, ITM2B, ST13, PKM,
AIFM1, CSNK1A1, HNRNPA1, GATAD2A, CALR, LAMP2, ABCE1, TSPAN3, DR1, NEFL, ABHD2, ENO1, GDF15, TIMP2, CMPK1, TOPBP1, LDHB, ACTB, RAN, TWF1, CERK, TUBB4B, WDFY1, TFAP2A, G3BP1,
GASK1B, API5, PTDSS1, CEMIP2, CCT5, EIF4G1, ZMAT3, SCRN1, LAMP1, ATP1A1, BLTP2, SGK1, IQGAP1, TPD52L2, PLXNC1, MCFD2, SLC44A1, TMED3, SPCS3, TRAK2, AHCYL1, PTMA, SMC1A, KIF1C, DHCR24,
IGF1R, ITPKB, PA2G4, GYPC, MAPRE1, CLSTN1, DLD, IDH3A, ITM2A, AZIN1, HLA-A, STIP1, UBE2V1, EIF1AX, DNAJA1, SEPTIN10, ITGB1, HMGN2, PABPC4, ANXA6, KIF5B, SLC39A6, SET, LMNB2, HSPH1,
IGF2R, KPNA4, CHST3, TNFRSF10B, ITGA6, PLXNB2, NONO, CELF2, PRDX1, GREB1, PTGES3, IGF2BP2, NAP1L1, APC, TUBA1B, BIRC5, MLANA, RAB7A, RAB6A, ITGAV, RASSF3, DDX21, RINT1, NFE2L1, AP3D1,
CCT2, PHLDA1, MKRN1, TTYH2, TYRP1, CRTAP, AURKA, SELENON, TYMS, MDH1, MYL12B, TPM4, SMARCA5, FOXK2, RHOA, PSMD1, LPIN1, ZFYVE16, SDF4, MET, SYPL1, HNRNPU, TSPO, RHOQ, EDEM1,
GLO1, CALU, GNB1, SEC31A, CALM2, TPI1, CUL4B, MYH10, HIF1A, SMIM30, PICALM, MT-ND1, RPS24, CDV3, ACTR3, HNRNPK, UBQLN1, ATP5F1B, CD109, EPB41L2, PROS1, VIM, PAICS, ZFR, SEPTIN6,
TPM3, ACTN4, PAPOLA, GPR161, DYNC1H1, YWHAZ, ATP2A2, CREB3L2, ACSL1, SCARB1, MKI67, PPP1CC, HNRNPUL1, ATP6V0E1, CSDE1, RDX, CCT8, RBM12, CENPF, SLC25A5, CD44, TUBB2A, SNCA, ZEB2, NUCKS1,
ACTG1, STT3B, ADAM10, LYST, HOOK1, MREG, FANCI, MT-CO1, SLC37A3, CDKN1A, CTNNA1, USP53, RUNX1, SF3B1, SOWAHC, PGK1, MORF4L2, RPL27A, NAA50, PARVA, EPDR1, CAND1, ATP6V1C1, SEC62, SEC61A1,
ACTN1, STOM, SMC4, KIRREL1, APP, FGFR1, TXNRD1, GALNT2, NOMO1, CANX, CKAP5, SMARCAL1, HMGB3, CCNB1, PLEKHA5, EID1, HCFC1, MFSD12, VCP, SSBP1, IRAK1, HMGB1, COPB2, SOAT1, KPNA2,
OAT, DHX15, ATP13A3, SFT2D2, UHMK1, MBNL1, DNAJC8, HYOU1, FOXM1, USP9X, FXR1, TOP2A, LDHA, DNAJB11, CTSD, MYH9, MTCL2, CTTN, NPM1, PRC1, GOLGA4, MTDH, MYO5A, ZC3H13, RBBP7,
FKBP1A, MCM4, SF3A1, SH3PXD2B, MOXD1, AGK, APOLD1, CTSB, PPIB, L1CAM, SERPINE2, SLC16A6, XRCC5, CTSA, B2M, THSD7A, EIF2S3, ZBTB38, RAB31, KPNB1, SLC45A2, TBC1D14, EIF4G2, GANAB, AMD1,
PEBP1, NUCLEOLIN, BCLAF1, PSMD2, RANBP2, TMED2, CORO1C, PFN2, BACE2, ICMT, THRAP3, SON, HDGF, TUBA1C, CYB561A3, TYR, NUDT4, PGAM4
